# colistin DB00803 mouse GSE46410 sample 2480

Organism: Mus musculus
Source: Enrichr library Drug Perturbations from GEO
Set type: genes differentially expressed after treatment with a drug or compound
Resource: http://www.ncbi.nlm.nih.gov/geo/

Up-regulated or higher (291):
Myl6, Etfa, G6pc1, Sord, Hspa8, Psap, Sephs2, Keg1, Phactr4, Amn, BC031181, Slc25a39, Rps4x, Lgmn, Tnfrsf21, Prps1l3, Selenoh, Nr1h4, Ttr, Slc47a1, Rps19, Fam98a, Park7, Agps, Xbp1,
Wsb2, Rps7, Ptp4a1, Tmem45b, Fkbp5, Atp5if1, Atp1a1, Cd164, Hspa9, Ly6e, Hat1, Ubb, Sgk1, Tpd52, Cdkn1c, Chpt1, Vps35, Rpl35, Ssr3, Hnrnpc, H3f3a, Hmgn2, Washc4, Ccnd1, Atox1,
Laptm4a, Igfbp4, Dpp4, Tmem252, Rnf11, Cldn10, Mrps6, Eif4h, Flvcr2, Nceh1, Ccng1, Herpud1, Ugt3a1, Ly6a, Rpl38, Emp1, Ddi2, H2ac7, Rnf6, Eeig1, Psmb1, Chordc1, Tubb5, Napsa, Fkbp4,
Ivns1abp, Vcp, Prss8, Klhdc2, Agrn, Atp6v1d, Cldn2, Bcl6, Prnp, Aqp1, Clptm1l, Ppp2cb, Eif5, Cdr2, Spp1, Gtpbp4, Npm1, Cib1, Ppic, Oxct1, Atp5mc3, Osbpl9, Evi5, Atp5f1b, Iah1,
Adh1, Acadm, Hsd3b4, Rlim, Bdh2, Ldha, Abcd3, Rpl37, Tsc22d3, Selenot, Arl6ip1, Etfb, Habp2, Kap, Sec11a, Mknk2, Cstb, Psma4, Ybx1, H2ac15, Bag3, Rplp1, Hypk, Krt8, Rps12,
Scin, Llgl2, Cd9, Slc30a5, Slc35e3, Hsph1, Map2k3, Defb29, Tbca, Per2, Pdha1, Rps27l, Hdgf, Cdh16, Pcbp2, Sowahb, Lcn2, Ces1d, Aacs, Pdpn, Retreg1, H2ac19, Slc12a1, Sult1d1, Arpc5,
Lsm4, Uap1l1, Erp29, Itpr1, Ppia, Atp1b1, Gstz1, Bola3, Ppp2ca, Eps8, Atp6v0b, Slc67a1, Klf9, Vdac3, Rab2a, Cops2, Morf4l2, Grina, Eef1a1, Cct6a, H2az1, Mdk, Tuba1b, Tmt1a2, Mt1,
Kcnk1, Guca2b, St6galnac2, Serpina1f, Fnbp1l, Ndufa9, Ggnbp2, Crk, Smpdl3a, Purb, Iscu, Dpp7, Pter, H2ac13, Ces1f, Uqcr10, Hmox1, Utp11, Dab2, Igip, Hsd11b1, H2ac10, Reep5, Slc15a2, Gldc,
Wfdc2, Prr13, Serp1, Psmd4, Hoxb7, Pdia3, Ndufa2, Tprn, Ccar1, Spop, Srsf1, Rabggtb, Plekhm2, Sh3bgrl3, Ugt3a2, Slc25a5, Atp5f1c, Tacstd2, Rps29, Tfcp2l1, Rps9, Aco2, Ndrg1, Rhobtb1, Lgals3,
Atp5mc2, Dnajb1, Ppm1b, Gspt1, Hsp90b1, Acy3, Anxa5, Cyp7b1, Tagln2, Nat8, Mpv17l, Edf1, Xlr4a, Tmem234, Lamp1, Rn18s, Rnf181, Pbk, S100a11, Nudt4, Apoc3, Man2a1, Ghr, Gm2a, Mrpl42,
H2ac20, Nudt19, Taldo1, Selenop, Serpina1d, Rpl9, Rps2, Aif1l, Prodh, Slc27a2, Ppp6c, Klk1, Acnat2, Wasl, Umod, Eif3l, Dbi, H2ac12, Nuak2, Rpl36al, Dynll1, Strap, Ngdn, Stt3b, Pomp,
Ak4, Slc25a30, Mapk14, Slc13a2, Serpina1b, Gas6, Btf3, HIST1H2AP, Akr1a1, Slc5a8, Sostdc1, Rps26, Bhlhe40, Ctsh, Errfi1, Tceal9

Down-regulated or lower (309):
2900060B14Rik, Abca3, Abhd14b, Acaa1b, Acaa2, Acot3, Acox2, Acss1, Actb, Adgrl4, Agtr1a, Alad, Aldh2, Aldh4a1, Aldob, Alpl, Ap1b1, Apmap, Apom, Aqp3, Asb9, Ascc1, Ass1, Atp5f1d, Atp5mf,
Atp5mg, Atp5pd, Atp6v0e, Atp6v1e1, Aurkaip1, Bag1, BC002163, Bgn, Ca12, Calm3, Cavin2, Ccdc107, Ccn2, Ccs, Cd59a, Cd74, Cd81, Cela1, Cfd, Chchd1, Chchd10, Ckb, Cltrn, Cops9, Cox4i1,
Cox5b, Cox6c, Cox7a1, Coxfa4, Cpm, Cryl1, Ctnna1, Cyb5a, Cyb5b, Cyc1, Cyp24a1, Cyp2a5, Cyp2d9, Cyp2e1, Cyp4a14, Cyp4a31, Cyp4b1, Cyp4b1-ps2, D630023F18Rik, Dbp, Dcn, Dcxr, Ddrgk1, Dgat2, Dmac1,
Dnajc12, Dnase1, Dpep1, Dusp1, Ech1, Eci1, Ecm1, Eef1g, Egf, Egr1, Ehd4, Ell3, Emcn, Eno1, Erdr1x, Esam, Esm1, Ethe1, F13b, F2r, Fars2, Flt1, Fmc1, Fmo1, Fth1,
Fxyd2, Gabarap, Gadd45g, Gcnt1, Gja1, Glrx, Glrx5, Gm10029, Gm6548, Gm6988, Gpx1, Gpx3, Grb7, Gsta2, Gsta3, Gsta4, Gstk1, Gstm2, Gstt2, H1f2, H2-Ab1, H2-Eb1, H3f3b, Hao2, Hba-a1,
Hgd, Hibadh, Higd2a, Hint1, Hmgcl, Hmgcs2, Idh1, Idh3g, Ier3, Ifi27l2a, Igfbp3, Igfbp5, Il11ra1, Inmt, Irf2, Irx3, Isoc2a, Itgb6, Bri3, Khk, Kl, Klhl3, Klk1b26, Klk1b27, Klk1b5,
Lbh, Lmo2, Lmo4, Lrp10, Lrpap1, Maged1, Marcks, Mfge8, Mfsd2a, Mgp, Mien1, Miox, Mrpl12, Mrpl14, Mrpl50, Mrps17, Mrps21, Mrps24, mt-Atp6, mt-Co2, mt-Cytb, mt-Nd4, Mtres1, Mylk, Nat8f1,
Ndufa13, Ndufa7, Ndufa8, Ndufab1, Ndufb8, Ndufc1, Ndufc2, Ndufs6, Ndufs8, Ndufv1, Ndufv3, Neu1, Nme1, Nme2, Nox4, Npm3, Npm3-ps1, Oat, Odc1, Olfml3, Pbld2, Pcbd1, Pdzk1, Pet100, Pgam2,
Pgm2, Pgpep1, Pi4ka, Plvap, Poldip2, Polr2j, Polr2l, Ppp1r1a, Prdx1, Prdx5, Prelp, Psmb6, Pttg1ip, Pvalb, Rarres2, Retsat, Zfp36, Rnu6, Rpl10a, Rpl12, Rpl19, Rpl26, Rpl28, Rpl31, Rpl32,
Rpl34, Rpl36a, Rpl39, Rpl41, Rps11, Rps21, Rps8, Rsad2, Samd9l, Sap30, Scand1, Scd1, Sdhb, Sdr39u1, Sema4a, Septin11, Serping1, Sgk2, Sif1, Sirt3, Slamf9, Slc12a3, Slc16a7, Slc22a28, Slc22a30,
Slc22a6, Slc25a3, Slc26a4, Slc4a1, Slc4a4, Slc51a, Slc51b, Slc5a10, Slc6a6, Slc6a8, Slc8a1, Slc9a3, Slco2b1, Snhg18, Sod2, Spink1, Spink8, Spp2, Srsf5, Ss18l2, Ssr4, Sucnr1, Sult1c2, Szrd1, Tango2,
Tcn2, Tfrc, Timp2, Tkfc, Tm2d2, Tmbim6, Tmem109, Tmem120a, Tmem147, Tmem174, Tmem204, Tmem205, Tmem256, Tmem52b, Tmem86a, Tmsb4x, Tmt1b, Tomm7, Treh, Tril, Ttc36, Txnip, Ubb-ps, Uba52, Ugt1a10,
Uqcc2, Uqcr11, Uroc1, Urod, Vps28, Wfdc15b, Ypel3, Zcrb1, Zfyve21

Study: GSE46410
